Acemetacin-2 mg/kg in Corn Oil-Rat-Liver-3d
Rattus norvegicus, Enrichr library DrugMatrix

Set type: genes differentially expressed in rat or human cells and tissues after a compound
Resource: https://ntp.niehs.nih.gov/drugmatrix/

Up-regulated or higher (303):
Ppp2ca, Alad, Rab17, Ythdf1, Acaa1b, Marchf6, Dram2, Rbm10, Rps3a, Apoa2, D2hgdh, Cops4, Hspa8, Ccl6, Tmem97, Atp5pb, Tmem126a, Napa, Ddc, Eif2s1, Serpina10, Aadat, Mvk, Ctsf, Fdft1,
Nit1, Ugp2, Adh1c, Tmem176a, Kdelr1, Tspan12, Eef2, Vdac2, Ube2b, Pitpnb, Gbe1, Lmbrd1, Selenop, Srsf11, Cxcl1, Tars1, UGT1A6, Dpys, Pold4, Lrpap1, Tmed9, Rab11a, Gclc, Pah, Zfp260,
Acaa2, Tacr1, Ugdh, Ybx1, Rps17, Actl6a, Slc40a1, Rarres2, Acadl, S100a9, Slc25a30, Tbce, Mrpl14, Nae1, Zfp36l1, Gusb, Cyb5a, Tcp1, Acadvl, Hmgn1, Pmvk, Acox2, Slco2b1, Acadm, Mrpl15,
Fam98a, Sccpdh, Canx, Gfm1, Fcna, Atp5f1c, Dnajc15, Cyp2c6, Id3, Slc19a2, Urah, Glyatl2, Cpeb4, Maob, Net1, Pbld1, C18h18orf32, RT1-Da, Osgin1, Crat, Dlc1, Rpsa, Etf1, F10, Hhex,
Ammecr1l, Clk4, Hck, Rps19, Rpl12, Dnpep, Cpn1, C9, Suclg1, Cyp3a23-3a1, Cfi, Diaph1, Serp1, Map2k5, Psmb4, Foxa2, Cd14, Guk1, Psmb7, H1f0, Mrps16, Pigl, Ip6k1, Ndufb11, Ahcy,
Nfe2l2, Baat, Pmpca, Mrps35, Sec23b, Insig2, Abcb11, Anpep, Isca2, Minpp1, Ftcd, St3gal6, Grpel1, Eif5, Mrpl16, F5, Tfam, Ang, Plk2, Psme1, Kat2b, Sec11a, Use1, Parp16, Hspa5,
Cyp4f6, Rpl39, Gadd45a, Akr1d1, Dnaja2, Tmem256, Hypk, Pon1, Dync1li2, Nsun2, Sar1b, Hadhb, Tgoln2, Cd302, Cisd1, Hprt1, Churc1, Zfp36, Sult1e1, Immt, Slc16a1, Adi1, Ppa1, Stt3b, Pccb,
Apoe, Cp, Acsl3, Notch2, Cxcl12, Ccdc47, RGD1564906, Acsm2, Sqor, Gnai3, Pxylp1, Bola1, Irf1, Mrpl9, Tmpo, Arg1, Tyrobp, Decr1, Tmem14c, Cpb2, Uxt, HSD3B, Pnpla2, Prkd3, Helz2,
Ldha, Slc22a18, Mrpl28, Osbpl9, Dnajb9, Nudt7, Adamtsl4, Mgmt, Ssr2, Ndufb8, Aldh3a2, Ndufa5, Txn1, Fos, Smpdl3a, Cmc1, Hspb8, Cyp3a18, Nsmaf, Rpl35a, Uso1, Cox7b, Ttn, Tm9sf1, Gclm,
Cox19, C4bpa, Myh9, Amfr, Dpyd, Cmbl, Timm13, Cul3, Mogs, Bzw1, Babam2, Ier2, Ndufs6, Kgd4, Apoa5, Mst1, Jun, Tmed7, Msmo1, Ldhal1, Serpind1, Selenbp1, Mtarc2, As3mt, Cdc50a,
Atp6v1c1, Ubqln1, Rps15, Rcl1, Usp38, Mcee, Fbxw5, Mrps7, Pgrmc1, Fabp7, Rida, Nap1l4, Abcb6, Fth1, Scp2, Itih3, Hspe1, Cmpk1, Xpo7, Sf3b2, Txnip, Npc2, Rbpms2, Mgst1, Pcbp1,
Mtx2, Junb, Acsl4, Yipf1, Furin, Psma6, Mrps23, Timm8a1, Cox7a2l, Rbis, Kmo, Lias, Mvd, Sc5d, Orm1, Nlgn2, Clta, Araf, Ube2l6, Mtch2, Rb1, Cdv3l1, Hacl1, Gc, Tmt1a,
Ttc1, Htra1, Cpt2

Down-regulated or lower (297):
Abi1, Acads, Acat1, Acly, Acp6, Adipor2, Adora3, Adtrp, Agt, Agxt2, Akr1a1, Akr1c14, Akr7a3, Alb, Apcs, Apoa1, Apoc1, Arhgef19, Asgr1, Asic3, Tat, Atp5f1a, Atp5mc2, Atp5po, Atraid,
Avpr1a, Banf1, Bri3, Btf3, C1h19orf12, C1qbp, C4bpb, C5h1orf210, Ca3, Capn15, Cavin3, Cbs, Cdc42, Cdkn1a, Cdo1, Cept1, Ces1c, CES5, Cideb, Clcn1, Cldn3, Cltc, Col4a1, Comt, Coq9,
Csrp1, Ctsc, Cyp1a2, Cyp2a2, Cyp2c11, Cyp2c22, Cyp2e1, Cyp51, Cyp7a1, Dapk1, Dcxr, Ddx27, Depp1, Dgat2, Dhrs1, Dmgdh, Uox, Dusp11, Dusp2, Dynlt3, Eci3, Emc3, Enpp3, Ephx1, Ephx2,
Erp29, Esd, Etnk1, Faap24, Fabp1, Fads1, Fah, Fasn, Fem1b, Fetub, Fgb, Fgf9, Fmo1, G0s2, G6pc1, Gabarap, Gamt, Gchfr, Gck, Gckr, Gdi2, Ghdc, Gjb1, Glod5, Gls2,
Glul, Gnmt, Grhpr, Gstm1, Gsta3, Hacd2, Hadh, Hand1, Hao2, Havcr1, Hbs1l, Hebp1, Herpud1, Hibadh, Hmga2, Hmgcs1, Hnrnpk, Hp, Hpn, Hrg, Hsbp1, Hsd17b6, Hspb3, Ibsp, Icam1, Igfbp3,
Itih4, Itm2c, Ivd, Katnbl1, Kcna2, Klkb1, Kynu, Lage3, Lamp1, Lamp2, Lamtor4, Lcat, Lman1, LOC120101643, Lrp11, Ltbp4, Luc7l2, Lypla2, Mal2, Manf, Map2k1, Map4k3, Mat1a, Mbl1, Mdh2,
Mgat3, Mpc1, Mpst, Mrps5, Mtarc1, Myd88, Ncln, Ndufa10l1, Ndufb5, Nedd4, Ninj1, Nipsnap1, Nme2, Nr1h3, Nrep, Nsdhl, Otc, P4hb, Pabir1, Pacc1, Papola, Papolb, Park7, Pck1, Pdia3,
Pdia4, Pecr, Pef1, Pemt, Perp, Pfkfb1, Pgap6, Pgcka1, Pgk1, Phb2, Phlda3, Pigr, Pkdcc, Pklr, Plau, Plcg1, Plg, Plpp3, Popdc2, Ppif, Ppp1r3c, Prdx1, Prdx2, Prdx4, Prelid1,
Prodh1, Prph, Psma4, Psma5, Psmd2, Pts, Pttg1ip, Pxmp2, Rad23b, Rai14, Raly, Rbm25l1, Rbp1, RGD1565157, Rnase4, Rnasek, Rnf128, Rnls, Rpl10, Rpl10a, Rpl18, Rpl23, Rpl32, Rpl6, Rps10,
Rps20, Rps6, Rps8, Rrp7a, Rsl1d1, S100b, Sdc2, Secisbp2l, Selenof, Selenoi, Selenow, Sephs2, Serf2, Serpina3c, Serpina3m, Serpina3n, Serpini2, Sert1, Sft2d2, Shmt2, Sigmar1, Slc10a1, Slc38a3, Slpi, Smad5,
Smim14, Smpd1, Snrpel1, Snw1, Snx3, Sparc, Spcs3, Spon2, Spp2, Srd5a1, Ssr1, Stac3, Stard10, Stard7, Stat2, Sub1, Sult1a1, SULT1C1, Sult2a1, Swi5, Tagln2, Taldo1, Tarbp2, Tfrc, Timm10,
Timm23, Tln2, Tm4sf4, Tmbim6, Tmem150a, Tmem205, Tnfrsf9, Tnfsf12, Tpt1, Tram1, Tsc22d1, Tsku, Ugt2b15, Uhrf2, Vdac3, Vkorc1, Vmp1, Vps51, Vtn, Wsb2, Zfand6
